Gene list: Sulfanilamide
Species: Homo sapiens
Database: Enrichr library Proteomics Drug Atlas 2023
Set type: proteins whose abundance changes after treatment with a compound
Resource: https://www.nature.com/articles/s41587-022-01539-0

Up-regulated or higher (146):
ABHD18, ADAT2, ADCY10, AKAP6, ALG14, AMD1, ARHGAP23, ATOX1, ATP9B, ATXN2, AZGP1, B3GALT6, BIRC5, BRD10, BRPF3, C1QTNF3, CAMKK1, CARD10, CC2D2A, CDCA3, CEP112, CHST7, COA6, COX16, CPN1,
CREBZF, CRTC3, CSNK1A1L, CTDSP1, DAAM1, DENND4B, DMD, DNLZ, DNM1L, DRC4, EIF1AX, EREG, F3, FAM171A1, FLCN, G2E3, GAB1, GINS2, GLT8D1, GPN2, GPR180, HIKESHI, HMBOX1, HMGCR, HOXB8,
HYPK, IGFBP5, INO80D, KLHL24, KLK6, LINGO1, LINS1, LRP10, LRRC28, LTBP3, LZTS1, MAD2L1, MADD, MARVELD3, MCRIP2, MERTK, MIB2, MRM1, MYH3, NES, NFKBIA, NR1D2, P4HA1, PCBD1, PCGF3,
PHLDA1, PIGH, PLEKHG4, PLPP6, PLXND1, PNKD, POLE4, POLH, POLR2K, PPIL2, PPM1H, PPP1R35, PPP2R2D, PRKX, PRPF40B, PTEN, PTPRU, RAD51AP1, RASSF1, RASSF3, RBL2, RFTN1, RGL2, RILPL1, RIN3,
RNF145, RNF170, RNF185, RNFT2, RNPEPL1, RPS26, RUNDC1, SAMD12, SAXO6, SDC1, SGSM3, SLC25A28, SLC38A7, SLX4, SMARCD3, SNRK, SNTB1, SPATA2, ST3GAL1, STK17A, SUMF1, TBC1D14, TBC1D22B, TNS2, TRAIP,
TTC7A, TXNDC15, UNC13D, USP30, VPS54, WHAMM, WSB1, XTBD1, YBX3, ZC3H12A, ZFAND1, ZNF101, ZNF142, ZNF165, ZNF525, ZNF584, ZNF597, ZNF618, ZNF669, ZNF776, ZNF92

Down-regulated or lower (146):
ACTR1B, ADGRL1, AFF1, AKNA, ANAPC11, ANKRD13D, ANXA6, APEX2, ARAP2, ASIC1, ATG2A, ATP8B1, ATXN7L1, B4GAT1, BLOC1S5, CADM4, CCDC110, CCN2, CDK18, CETN1, CHST12, CMC1, COX5B, CPE, CPEB2,
CPPED1, CRYM, CSGALNACT2, CSNK1G2, CYP1A1, DAB2, DEF8, DHRS2, DISP2, DUSP7, DVL3, ELF4, ENOX1, ERO1B, EVL, FAAH, FAM234B, FBXL15, FGFR1, FTH1, FZD3, GAS2L3, GGACT, GLRX5, GORAB,
GRB14, GREB1, GRK5, HIPK1, HLA-A, HLA-F, HSBP1, HSPG2, HYKK, IL27RA, IL6ST, ISCA2, JARID2, KCTD14, KCTD17, KDM5B, KIAA0930, KMT5C, LANCL3, LDB1, LGMN, LNX2, LRRC58, MCRIP1, MICB,
MIGA2, MITD1, MLLT3, MRPL33, MTFP1, MTRF1, MTSS2, NAA80, NFE2L1, NUDT18, ONECUT2, OSBPL7, PCDH1, PIH1D1, PLEKHH3, PMF1, PPARD, PPM1L, PPP1R11, PPP1R16A, PRKAB2, PRSS23, PTK2B, PTTG1IP, PXMP4,
RGP1, RGPD8, RNF13, RNF19A, ROBO3, SAMD4A, SEMA3B, SEMA4D, SERAC1, SF1, SLC25A4, SLC39A11, SNX15, SORBS1, SP110, SPIRE1, SRD5A3, TADA2A, TBC1D7, TCEAL4, TDG, TGFBRAP1, TIGD2, TM7SF2, TM7SF3,
TMEM179B, TMT1A, TNFAIP3, TNFRSF10B, TPCN1, TRHDE, TRIB1, TSC22D2, TSPAN15, TTC39B, UBE2W, VCPKMT, WASHC2C, XPA, ZDHHC8, ZFYVE26, ZNF385B, ZNF414, ZNF672, ZNF771, ZNF805
